Organism: Homo sapiens
Source: Enrichr library RNAseq Automatic GEO Signatures Human
Set type: genes differentially expressed between conditions of a GEO RNA-seq study

Up-regulated or higher (250):
ABI3, AC010240.2, AC010287.1, ACRBP, ACSF3, ACTG1P3, ACYP2, ADAMTSL3, ADGB, AGAP5, AGRN, ALOX5, AMOT, ANKRD54, AP000304.12, AP1M1, APOBR, ASB16, ASTN2, ATF7, ATP6V0D1, ATP8B4, ATP9B, ATXN3, AVPR2,
BLOC1S6, BSCL2, BSPRY, C16orf86, C5AR1, CABLES2, CACFD1, CACNB1, CAMTA2, CARS1, CCDC125, CCDC92, CD244, CENPI, CFLAR, CH17-258A22.4, CIITA, CLEC16A, CMIP, CMTM4, CNTNAP1, CPNE2, CRTC1, CSF1R, CSF3R,
CSTB, CYP3A5, CYSLTR1, DDX43, DLG4, DNAAF9, DNAH10OS, DOCK5, DVL3, DYNLL1, EDA, EEF1A1P10, EEF2K, EIF2B4, ELAVL1, ERP27, ETF1P2, F2RL2, FAM228B, FAM241A, FBXO41, FCRL3, FEZ1, FGR, FNTB,
FRK, FTO, GPAT3, GPR75, GPRC5B, GRIN2C, GSN, GTSF1, HK3, HKDC1, HLA-DQA1, HLA-V, HNRNPMP1, HRH2, HSPB1, HSPG2, IGSF9B, INF2, INSL3, INTU, ITGAX, KCTD21, KIAA0513, KIAA1328, KIF3C,
KMT2B, KPNA5, KRT18P39, KYNU, LOXL4, LRFN3, LRP1, LRRC37A3, LYL1, MAGI3, MANBAL, MAP1S, MAP2K3, MAPRE3, MCFD2, MGRN1, MGST2, MICAL2, MIPOL1, MKRN3, MMP25, MORC4, MOSPD3, MRPS5, MT-ND1,
MT-ND6, MTND2P28, MUC20, MYO1C, MYORG, NAB2, NCKAP5L, NEDD4, NF2, NIBAN2, NLGN3, NOPCHAP1, NR1D1, NRROS, NT5E, NTRK1, OLFM2, OPA3, ORAI2, OSBP2, PACS2, PALMD, PARP15, PDLIM7, PEAK1,
PECAM1, PHOSPHO1, PIK3AP1, PILRA, PIP5K1C, PLBD1, PLBD2, PLCB3, PNMA8B, POLH, POU2F2, PPARD, PPP1R13B, PRAF2, PRICKLE3, PRR12, PSTPIP2, PTK2, PTPN12, PTPN18, PTRH1, PYGL, RAI1, RASEF, RILPL2,
RNF130, RNF24, RP11-12J10.3, RP11-216N14.7, RP11-274B21.3, RP11-293A21.2, RP11-544M22.13, RP3-370M22.8, RPAP2, RPS6KA2, RXRA, SAC3D1, SCD, SCNN1D, SELENON, SFT2D2, SH2D3A, SHC1, SIRT2, SKAP2, SLC4A10, SLC7A7, SLC9A1, SLFNL1, SMCO4,
SNX24, SNX27, SNX32, SOD2, SORBS3, STON2, STX3, SYTL2, TACR2, TAS1R3, TBC1D10B, TBC1D24, TBC1D8, TBC1D8B, TESK1, TF, TFAP2E, TFPI, TMEM170B, TMEM184B, TMEM201, TMEM238, TMEM45A, TOB2, TOR1AIP2,
TP53I11, TSPAN4, TSPOAP1, TTC16, TTLL5, TTYH3, TUBB6, U47924.6, USP31, VNN1, VPS37C, WDPCP, WDR55, WDR86, WIZ, WNT4, WTIP, ZC2HC1C, ZC3H11D, ZFR2, ZNF280C, ZNF445, ZNF473, ZNF585B, ZYX

Down-regulated or lower (250):
PARP8, HNRNPA1, MTREX, KIF5B, IGLV2-11, RPL13, ATR, TRMT10C, PEX12, ZNF451, EPM2AIP1, SNX13, SF3B1, IGLV3-25, RPL22, TNFSF12-TNFSF13, RPL5, PNISR, PHIP, PLSCR1, G3BP1, H1-1, IGKV1D-33, DCUN1D5, ZC3H11A,
PMS2, U2SURP, STAT1, MCUB, IGLV2-14, TMEM14A, NAP1L4, CTC-487M23.8, SEC11C, SCAMP1, ZNF708, RPL23, IGLV3-19, TMEM126B, VPS13C, IGHV4-61, ATRX, AKAP9, ZNF350, LUC7L3, CREBRF, MTCO3P29, IGHV3-21, NOP56, MCAT,
IFI44, TRBV5-6, ATP5MK, ELOVL4, C1GALT1, PPEF2, PLK4, ATP8A1, PLLP, IGLV3-1, ZNF300, RFC3, C11orf58, YTHDC1, DORIP1, N4BP2L2, NIN, SESN3, HMGB1, BTAF1, IER3IP1, ST20-MTHFS, GOLT1B, UHMK1, RBMX,
LSM5, CHMP7, TRIAP1, AD000671.6, SEPTIN7, TNFRSF17, RPL27A, C19orf48P, ZNF564, USP15, SNED1, CSTF3, CGRRF1, EMB, PYROXD1, GLS, ZNF354C, IBTK, MZT1, ZNF845, BIRC3, PTP4A3, FOXP1, THAP12, MAN1A2,
YEATS4, BLOC1S2, SSBP1, ITGA4, RP11-111K18.1, IFT52, MGAT4A, PTAR1, SETX, MAP3K1, WDR33, ARHGAP15, XRN1, H3-3B, NCOA3, GCC2, ENTPD4, RABGGTB, PTEN, PDE7A, ZNF776, EIF4A1, FBXO28, DMTF1, TMEM123,
RP11-408P14.1, ZNF587B, ZHX1-C8orf76, SNRPE, SRSF3, DYNLT1, EIF3E, UBA5, ZNF700, HERC3, MICA, EID3, TYW1B, EMC2, ESYT2, TASOR, CALM2, CAND1, OGA, ZNF222, LNPEP, KLHL9, SEC62, BTF3L4P2, XRCC5,
RPL18A, CDC42SE2, SEC61G, TNPO1, ZNF638, MAPK9, CD164, FAM3C2P, CHD6, EXOC8, ABCA5, IGLV3-21, CYLD, SECISBP2, ADD3, SMIM26, RASA2, TTC14, IL6ST, IGKV3D-11, SACK1A, NBPF19, NKTR, HSPA8, RP11-745O10.4,
CNBP, XPO1, IGHV3-23, ETAA1, CSDE1, MTR, UTP23, ZNF737, CSNK1G3, IFI44L, DENND1B, COPS2, RO60, SGTB, MX1, ZNF14, RGS1, RP3-382I10.7, GVINP1, CDC42SE1, ZNF75A, ZNF256, BRD7, MATR3, NRSN1,
MRPL40, EIF3M, ZBTB6, TRBV23-1, PIK3IP1, TC2N, ZNF501, SENP6, TRAIP, CD69, MIER1, MPHOSPH9, TXNIP, DYRK2, CCNJ, PCM1, DCP2, UBE2D3, SFXN4, RORA, RAMACL, DNAJC25-GNG10, ZNF593, METTL18, PTCH2,
PPP1R2, ZNF92, F8A3, ATP5PD, TMPO, DCLRE1C, OXNAD1, ATM, TNFAIP8, ERCC6L2, PPP1CC, ZNF207, BZW1, NEMF, BRWD1, RIF1, PLCL2, NAE1, ST6GALNAC2, MFAP3, RPL17, SMCHD1, AL022067.1, CEP85L, EIF4A2

Gene list: Directional Collected Asthma Obesity GSE86430 1
Study: GSE86430
